Gene list: LJP006 HA1E 24H-BI-2536-10
Species: Homo sapiens
Database: Enrichr library LINCS L1000 Chem Pert
Set type: genes differentially expressed after treatment with a drug or compound
Resource: https://clue.io/

Up-regulated or higher (153):
ADGRG2, ADH1B, ADM, AGR2, AKAP13, AKR1C1, AKR1C2, AKR1C3, ALDH2, ARL4C, ARL8B, ASAH1, ATF3, ATP2B1, BCL6, BTG2, CACNA2D2, CADM1, CALM1, CCDC69, CCDC85B, CCNG2, CD24, CD36, CD55,
CDH1, CDKN1A, CES1, CHI3L1, CTSB, CXADR, CYP4B1, CYP51A1, DAG1, DDX3Y, DHCR24, DKFZP586I1420, DNAJC6, DUSP4, DUSP5, DUSP6, ELOVL5, EZR, FABP4, FAM117A, FAM50A, FDFT1, FKBP1B, FLRT3, FOLR1,
FOS, FTH1, FYN, FZD5, G0S2, G6PD, GATA3, GDI1, GNB5, GPM6B, GPNMB, GPX2, GSTM3, H1-2, H2AC6, H2BC12, H2BC12L, H2BC21, H2BC5, H2BC8, HEXIM1, HMGCR, HMGCS1, HMOX1, HP,
ID2, IDH1, IDI1, IFI6, IL13RA2, INSIG1, IQGAP1, ITGA6, JAK1, KIF2C, KIF5C, LAGE3, LDLR, LGALS3, LPIN1, LRP8, LSS, MCOLN1, MKNK2, MMD, MME, MSMO1, MTSS1, NCALD, NEAT1,
NELL2, NEU1, NPC1, NQO1, NSDHL, OPN3, ORM1, PIK3R3, PLAAT3, POR, PRKAR2B, PSAP, PTGDS, RAB31, RBP4, REC8, REEP1, RNF103, RPS6KA1, RRAGC, RSRP1, RUNX3, SAT1, SCD, SCGB2A1,
SNN, SNRK, SPP1, SQLE, SQSTM1, ST6GALNAC2, STAT3, STX7, STXBP1, SWAP70, TBC1D8, TFAP2A, TFRC, TGFBR3, TIAM1, TKT, TKTL1, TM4SF4, TM7SF2, TMT1A, TOB1, TRIB2, TSPAN13, TXNRD1, VNN1,
WDR19, WIPI1, ZFP36

Down-regulated or lower (154):
LOX, TYMS, PGAM1, CCNB2, MRPS35, PDGFD, SLC4A4, MAPK13, TPBG, FBN1, NETO2, PLOD2, GBP1, TIMM9, THBS1, MICALL1, IGFBP5, KRT14, TNS1, COMT, ZWINT, BGN, CALR, GUCY1A1, GREM1,
LRRC41, PYCR1, CX3CL1, OXTR, CRIM1, PLTP, SMURF2, P3H2, GAR1, PDLIM7, DLC1, SERPINE1, NUAK1, TM4SF1, CLDN8, AQP3, SPARC, FHL2, SORBS3, RNASE1, RASGRP1, PDLIM5, KRT17, VCAN, YWHAE,
MLLT11, CCDC86, IFITM3, GLIPR1, CALD1, YBX3, TSPAN6, RAB25, CCL20, IGFBP4, IFITM2, SLC39A14, PRSS23, TSPAN4, MYL9, CFLAR, KRT18, PLAGL1, JADE2, CALB1, CCNA2, NUCB2, CDH2, MT1E, AIMP1,
CCL2, PDLIM2, S100A2, MRPL3, XBP1, IL7R, CCND2, VCAM1, ANPEP, ABCE1, TLR3, IGFBP3, GOLT1B, HOMER2, NREP, MMP2, TCERG1, OLFML3, CXCL10, STAT6, ICAM1, EDN1, MOK, PKIG, ARHGDIB,
CXCL14, RGS1, DECR1, GTPBP8, PLP2, MTMR2, RAB27A, MAL, TARP, TNFAIP3, ZNF512B, CXCL12, MRPL15, RPS11, PCOLCE, EFEMP1, RGS5, EMP3, NIBAN1, COL5A1, SPOCK1, TPM1, RCN1, NBN, PCLAF,
TGFB1I1, KDELR3, PLAT, PHGDH, ZNHIT6, HMGCS2, PTGIS, CA12, ANP32A, LOXL1, CAPN2, FKBP11, MYC, COL1A1, CDC42EP1, ADGRG1, FTO, SERPINH1, AXL, TMEM176B, NME4, BHMT, POSTN, PSMB8, FKBP10,
TFPI2, NOTCH3, EGF, LGALS3BP
